Organism: Homo sapiens
Source: Enrichr library LINCS L1000 Chem Pert
Set type: genes differentially expressed after treatment with a drug or compound
Resource: https://clue.io/

Up-regulated or higher (80):
- NQO2 (N-ribosyldihydronicotinamide:quinone dehydrogenase 2)
- HLF (HLF transcription factor, PAR bZIP family member)
- ITGB5 (integrin subunit beta 5)
- NR0B1 (nuclear receptor subfamily 0 group B member 1)
- ATP1B1 (ATPase Na+/K+ transporting subunit beta 1)
- RPL18 (ribosomal protein L18)
- TAFAZZIN (tafazzin, phospholipid-lysophospholipid transacylase)
- HADHA (hydroxyacyl-CoA dehydrogenase trifunctional multienzyme complex subunit alpha)
- REEP4 (receptor accessory protein 4)
- DYNC1LI2 (dynein cytoplasmic 1 light intermediate chain 2)
- MSX1 (msh homeobox 1)
- DDB2 (damage specific DNA binding protein 2)
- RAD50 (RAD50 double strand break repair protein)
- PKLR (pyruvate kinase L/R)
- RPA1 (replication protein A1)
- FAM149B1 (family with sequence similarity 149 member B1)
- UBE2C (ubiquitin conjugating enzyme E2 C)
- BTF3P11 (basic transcription factor 3 pseudogene 11)
- ADAMTS7 (ADAM metallopeptidase with thrombospondin type 1 motif 7)
- NR0B2 (nuclear receptor subfamily 0 group B member 2)
- ZNF512B (zinc finger protein 512B)
- ARHGAP35 (Rho GTPase activating protein 35)
- NPM1 (nucleophosmin 1)
- P4HA2 (prolyl 4-hydroxylase subunit alpha 2)
- FOXC2 (forkhead box C2)
- UBQLN2 (ubiquilin 2)
- HLTF (helicase like transcription factor)
- CHD8 (chromodomain helicase DNA binding protein 8)
- WNT7A (Wnt family member 7A)
- GNL3L (G protein nucleolar 3 like)
- H2BC4 (H2B clustered histone 4)
- BRD3OS (BRD3 opposite strand)
- UTP14A (UTP14A small subunit processome component)
- ODR4 (odr-4 GPCR localization factor homolog)
- WSB2 (WD repeat and SOCS box containing 2)
- CEP104 (centrosomal protein 104)
- INTS9 (integrator complex subunit 9)
- ARAP2 (ArfGAP with RhoGAP domain, ankyrin repeat and PH domain 2)
- DDX28 (DEAD-box helicase 28)
- BZW1 (basic leucine zipper and W2 domains 1)
- TCERG1 (transcription elongation regulator 1)
- NABP1 (nucleic acid binding protein 1)
- FOXN3 (forkhead box N3)
- TFCP2 (transcription factor CP2)
- DNAJB4 (DnaJ heat shock protein family (Hsp40) member B4)
- EN1 (engrailed homeobox 1)
- DDX31 (DEAD-box helicase 31)
- MARS1 (methionyl-tRNA synthetase 1)
- GMDS (GDP-mannose 4,6-dehydratase)
- YME1L1 (YME1 like 1 ATPase)
- CCNB2 (cyclin B2)
- ELOVL6 (ELOVL fatty acid elongase 6)
- EI24 (EI24 autophagy associated transmembrane protein)
- ATRAID (all-trans retinoic acid induced differentiation factor)
- RREB1 (ras responsive element binding protein 1)
- EDA2R (ectodysplasin A2 receptor)
- ARHGAP33 (Rho GTPase activating protein 33)
- CYP51A1 (cytochrome P450 family 51 subfamily A member 1)
- CCDC177 (coiled-coil domain containing 177)
- NPEPL1 (aminopeptidase like 1)
- LSM14A (LSM14A mRNA processing body assembly factor)
- GGCX (gamma-glutamyl carboxylase)
- LDAH (lipid droplet associated hydrolase)
- CASP1 (caspase 1)
- RGS5 (regulator of G protein signaling 5)
- TAF1A (TATA-box binding protein associated factor, RNA polymerase I subunit A)
- CALU (calumenin)
- ABR (ABR activator of RhoGEF and GTPase)
- CCND2 (cyclin D2)
- CA3 (carbonic anhydrase 3)
- INKA2 (inka box actin regulator 2)
- CNOT4 (CCR4-NOT transcription complex subunit 4)
- PTK2B (protein tyrosine kinase 2 beta)
- C1orf116 (chromosome 1 open reading frame 116)
- SZRD1 (SUZ RNA binding domain containing 1)
- TGFB2 (transforming growth factor beta 2)
- CDC40 (cell division cycle 40)
- FRY (FRY microtubule binding protein)
- APOE (apolipoprotein E)
- SLC27A3 (solute carrier family 27 member 3)

Down-regulated or lower (46):
- AICDA (activation induced cytidine deaminase)
- AKR1C1 (aldo-keto reductase family 1 member C1)
- AKTIP (AKT interacting protein)
- AMIGO2 (adhesion molecule with Ig like domain 2)
- ANO10 (anoctamin 10)
- ARHGEF7 (Rho guanine nucleotide exchange factor 7)
- ARPC4 (actin related protein 2/3 complex subunit 4)
- ARTN (artemin)
- CALM1 (calmodulin 1)
- CASKIN2 (CASK interacting protein 2)
- CDKL3 (cyclin dependent kinase like 3)
- CRB1 (crumbs cell polarity complex component 1)
- CREBZF (CREB/ATF bZIP transcription factor)
- CRISP3 (cysteine rich secretory protein 3)
- CSF1 (colony stimulating factor 1)
- CSGALNACT2 (chondroitin sulfate N-acetylgalactosaminyltransferase 2)
- CYP1A1 (cytochrome P450 family 1 subfamily A member 1)
- DCK (deoxycytidine kinase)
- DKK3 (dickkopf Wnt signaling pathway inhibitor 3)
- DLD (dihydrolipoamide dehydrogenase)
- DUSP3 (dual specificity phosphatase 3)
- EGFR (epidermal growth factor receptor)
- ETF1 (eukaryotic translation termination factor 1)
- FERMT2 (FERM domain containing kindlin 2)
- FMO2 (flavin containing dimethylaniline monoxygenase 2)
- GAPDH (glyceraldehyde-3-phosphate dehydrogenase)
- GREM1 (gremlin 1, DAN family BMP antagonist)
- GYG2 (glycogenin 2)
- HBB (hemoglobin subunit beta)
- KCNN2 (potassium calcium-activated channel subfamily N member 2)
- KIFBP (kinesin family binding protein)
- LSR (lipolysis stimulated lipoprotein receptor)
- MYL9 (myosin light chain 9)
- NPRL3 (NPR3 like, GATOR1 complex subunit)
- NRXN2 (neurexin 2)
- NT5DC2 (5'-nucleotidase domain containing 2)
- PEBP1 (phosphatidylethanolamine binding protein 1)
- PLEKHH3 (pleckstrin homology, MyTH4 and FERM domain containing H3)
- PLSCR1 (phospholipid scramblase 1)
- RADX (RPA1 related single stranded DNA binding protein, X-linked)
- RPL39L (ribosomal protein L39 like)
- RUVBL1 (RuvB like AAA ATPase 1)
- SHB (SH2 domain containing adaptor protein B)
- SLC1A4 (solute carrier family 1 member 4)
- TM9SF3 (transmembrane 9 superfamily member 3)
- WASF3 (WASP family member 3)

Set: CPC006 A375 24H-evodiamine-10.0
